Set: viomycin
Species: Homo sapiens
Database: Harmonizome dataset LINCS L1000 CMAP Chemical Perturbation Consensus Signatures
Set type: small molecule perturbation
Association: gene-small molecule associations by differential expression of gene following small molecule perturbation
Measurement: gene expression by L1000 assay

Increased expression (4):
ZMYM2, SIRT3, ETV1, AURKB

Decreased expression (2):
- CASP10 (caspase 10)
- DPEP1 (dipeptidase 1)
